Gene set: Sulfatinib_NCI-H2347
Species: Homo sapiens
Database: Harmonizome dataset Tahoe Therapeutics Tahoe 100M Perturbation Atlas
Description: Sulfatinib perturbation in NCI-H2347 cell line (Tahoe Therapeutics)
Set type: drug perturbation
Association: gene-drug perturbation associations by differential expression of gene following drug perturbation
Measurement: gene expression by RNA-seq

Increased expression (100):
ASPH, HSP90AB1, FNDC3B, GRB10, FN1, HSP90AA1, CANX, MYH9, IGFBP3, TOP1, NPM1, AHNAK, PGK1, LMO7, LPP, ENO1, LAMB3, SAMD4A, SLC5A3, MYL6, FAM13A, PTK2, TM4SF1, KRT8, PLAU,
EIF4G2, SDC4, MBOAT2, CXCL8, ADAM9, LIMCH1, HNRNPU, RAD21, YBX1, APLP2, TFG, CLIP4, BZW1, RPL4, CD109, COPA, DHX15, IRF6, EPCAM, UBA6, PPP1R15A, ANXA2, DDX3X, MYOF, KMT2E,
IQGAP1, KRT7, SPTBN1, FXR1, RAI14, DNAJC5, TPM3, RAD23B, WASF2, DST, USP9X, SUPT5H, KDM5B, PPARD, ABCA1, HNRNPA2B1, PICALM, ANKRD11, TMF1, SYNCRIP, GARS1, RBPJ, SEC23A, RPL14, BHLHE40,
EEF1A1, ACTR3, HELZ, HMGN2, UBE2E1, MACF1, TNIP1, NPEPPS, DSPP, SF3B1, SET, HUWE1, TTC3, CCNL1, HSPD1, MSI2, UBAP2L, CD2AP, ANKIB1, ANP32A, YWHAZ, TRIO, OSBPL3, CCND1, PUM2

Decreased expression (100):
NDRG1 GAPDH HSP90B1 FTL ITGA2 S100A6 ACTG1 MT2A HMGA1 POTEF HSPA5 TMSB10 S100A10 TPT1 RPLP1 CTNNB1 RPLP2 RPS23 RPL8 RPS2 TSC22D2 RPS13 SLC38A1 RYBP RPL35A
RPS19 LAMC2 IFI27 EIF1 RPL15 ISG15 ELL2 RPL7 RPL9 RPS29 LOC112694756 RPL38 RPL32 RPL37A RPS25 TUBB4B DTNA RPL23 RPL36A S100A9 RPS14 RPL19 RPS6 EXT1 GOLGA4
HSPA8 RPS16 UPP1 RPL34 DDIT4 RPL12 RPS5 RPL28 RPS27 ELF3 RPL17-C18orf32 RPL27A BRD2 RPS17 RPS20 MYO10 ANKRD37 RPLP0 FBXO32 CCNI WSB1 RPS8 H3-3B IFITM3 RPL5
UGCG RPL37 GPX4 CNBP PTPN12 RPL30 TBL1XR1 NPC2 PRRC2C RPL7A UGDH H2AZ1 RPS12 IFI6 RPS27A STARD4 RPL31 ABTB2 ANO6 CDCP1 RPL26 PTMA CD44 RPS18 BBX
